mefloquine-5724
Homo sapiens, Harmonizome dataset CMAP Signatures of Differentially Expressed Genes for Small Molecules

Set type: small molecule perturbation
Association: gene-small molecule associations by differential expression of gene following small molecule perturbation
Measurement: gene expression by microarray

Increased expression (99):
ABCA1, AKR1C2, AMACR, AMH, ARC, ASNS, ATF3, BMP1, BMP2, CD55, CDC25C, CDKN1A, CDKN1C, CEBPB, CHAC1, COPE, CXCL2, CXCL3, CXCL8, DDIT3, DDIT4, DDX3X, DGKQ, DNAJB9, DUSP1,
DUSP10, EGR1, FAM110B, FGF2, FOS, GADD45B, GEM, GK, GPC3, H2BC11, HDAC9, HERPUD1, HMOX1, HSPA6, HUWE1, IFIH1, IFIT1, IFIT2, IFIT3, IL24, IL6, INHBA, INSIG1, ISG20, JUN,
JUND, KCNJ2, KLF4, KLF6, KLHL24, KMO, KRT16, KRT17, KRT34, KYNU, MAP3K13, MEGF6, MMP13, MT1E, MT1F, MT1G, MT1H, MT1HL1, MT1M, MT1X, NFATC1, NR1H4, NUPR1, OASL, OSGIN1,
PCK2, PDLIM5, PMAIP1, PPP1R15A, PTGS2, PTPRR, RND1, SAMD4A, SAT1, SEMA4A, SEMA5A, SLC30A1, SLC7A11, SQSTM1, STC2, TNFAIP3, TRANK1, TRIB3, TTC39A, YIPF2, ZC3HAV1, ZCWPW1, ZFP36, ZNF165

Decreased expression (98):
ABCB8 ABCF3 ADAM15 ADAT1 ADCY6 ADTRP AEN ALKBH4 ANOS1 ANP32A-IT1 ARHGEF28 ARRB2 ASIC3 ASPSCR1 ATG16L1 BDH1 C5 CAPN15 CCDC25 CCP110 CISH COBL CPA4 CYP17A1 DBF4B
DBNDD1 E2F8 EN1 EPN3 FAM184A FGL1 GALK1 GALT GJC1 GRPR GTF2H2B GUSBP3 H3C8 HELLS HOOK1 HOXA4 HOXB13 IFI6 IKZF5 IRAK4 JCAD KCNMB4 KIF20A KYAT1 LMNB1
LPAR3 MACF1 MED24 METTL25B MOSPD3 MOXD1 MRM1 MX1 NCAPH NDP NINJ1 NOD1 NOL12 NOTCH1 NTSR1 NUDT6 OPA3 OR7E47P OSMR P3H2 P3H4 PADI1 PALMD PCOLCE PHC1
PITPNM1 PLA2G7 PRR14L PRSS8 RAB3A RPAP2 RUSC2 SAMD9 SERPINB2 SFXN1 SLC1A3 SLC25A10 SLC38A12 SLITRK5 SOX12 TPCN1 TRAIP TRIM32 TRMT2A TXLNG ZFHX2 ZNF668 ZNF862
